6-azathymine-4106
Homo sapiens, Harmonizome dataset CMAP Signatures of Differentially Expressed Genes for Small Molecules

Set type: small molecule perturbation
Association: gene-small molecule associations by differential expression of gene following small molecule perturbation
Measurement: gene expression by microarray

Increased expression (97):
ZNF639 H4C5 TG MS4A1 MTHFR SUGP1 C4BPA SPINK5 HOXB5 ANGPT4 MUC3B CAMK4 TENM4 HOXA7 NR2E3 TBC1D22A ARRB1 SMARCD3 ICOSLG LGALS8 OVOL1 SLC12A4 KIAA0319 FRMD4A HTR4
FBLN1 STS ICA1 TMEM144 OMG HLCS SECTM1 RUNX1 GNAO1 DNAJC4 DES TIMP3 AHNAK2 ISG20L2 HOXA11 TACC1 LDB3 ATF5 PCNX1 ARAP1 CRYBG2 OAZ3 ENO3 RAD54L2 AKR1B1
SIX3 KIR2DS1 HCN2 PRKCB BMP6 IL7R LMAN2 RND1 CCDC7 IL2 VPS13C LCOR EFNB3 INHBC TFR2 CCR5 TEX14 FSHB HPX TBC1D22B PACC1 ADH7 FGB MYB CHRNB2
BANK1 CYP2A7 LOXL3 CRY2 HOXA10 GCNT3 CELF2 MX1 PPP2R1B SLC35E2A GPM6A NCOR2 TBXA2R THRB DIAPH2-AS1 SSBP1 CTNNA1 PKNOX2 ARHGAP24 GGT1 SNED1 MAOB

Decreased expression (97):
FLCN, KCNK12, ATG16L1, CUL9, ABCC2, EXO5, RCAN3, TRIM16, FAAP100, HOXC8, TDRD1, RECQL4, SEMA6D, ABI3BP, GPR157, RAC3, OR7E47P, NUDT2, GRB7, TFF2, DNMT3A, BMP4, SYNC, KCNS1, H1-3,
PGP, FRMD1, NECTIN3, ZNF652, OSGIN1, BAHCC1, ERMAP, IRF1, SUZ12P1, IRF7, GADD45G, PLIN3, CES3, GINS4, EPB41L5, UBXN6, FGL1, RALGPS2, ZDHHC11, SP1, FBXL7, TSPYL2, CEL, STAB2, NAA80,
QPCT, DGAT1, CUZD1, SLC39A7, PGPEP1, CYP17A1, CRYBB2P1, NLE1, PRSS53, CEP70, HMOX1, FBXO31, ELOA2, DDX6, LRRC61, TEP1, OVGP1, PYCR1, RNF19A, RNF125, ALS2CL, KIAA0894, DNAJC17, VIM, ACAD10,
ZNF394, PLEKHF1, BFSP1, ARRB2, RUSC2, CEMIP, FAM131A, H1-4, MYO19, DDX54, POMT2, GUSBP3, KDM8, PRPH, TAOK1, COPZ2, LDAF1, APBB3, FAABTP, BRINP2, FGF23, GNL1
